CAY-10415
Homo sapiens, Enrichr library LINCS L1000 Chem Pert Consensus Sigs

Set type: genes differentially expressed after treatment with a drug or compound
Resource: https://maayanlab.cloud/sigcom-lincs/#/Download

Up-regulated or higher (247):
AADAC, ABCA8, ABLIM1, ACSL5, ADAMTS3, ADGRG6, ADIRF, ADRB2, AGTR1, AKAP12, ALDH1A3, ALOX5, ANKMY2, ARHGAP6, ARL6IP1, ASF1A, ATP6V1D, AURKA, BAG2, BAZ1A, BIRC2, C7, CALHM2, CASP7, CAST,
CCL5, CCNB1, CD200, CD38, CD58, CDKN1B, CDO1, CEACAM5, CHL1, CHMP2A, CNN3, COCH, COL14A1, COLEC12, COX7A2, COX7B, CRHBP, CSRP1, CSRP2, CXCL1, CXCL5, CXCL6, CYCS, CYP11A1, DDX3X,
DEFA5, DEFA6, DHRS2, DIMT1, DLK1, DUOX2, DUSP7, ECI2, EDNRB, EEF1E1, ELK3, ELOVL2, EPN2, ERLIN1, FABP5, FAM3C, FASTKD5, FBXO21, FGF13, FGFR3, FKBP11, FLT3, FRZB, G3BP1, GAPDH,
GAS1, GATM, GDF15, GEM, GLIPR1, GNAS, GPER1, GPX2, GREB1, GREM1, GRWD1, HEPH, HERC6, HMGN4, HSD17B2, HSPA12A, HSPA1A, HSPA2, HSPH1, ID4, IFI27, IFI44, IFI6, IFIT1, IFIT3,
IL13RA2, IMPA1, INPP5F, ISOC1, ITM2C, JMJD6, JUND, KAZN, KLHDC8A, LAMP5, LARP4, LAT2, LMO2, LRRC8B, LSM5, LXN, MAN1A1, MAP3K5, MARCKSL1, MBOAT7, MCAM, MCOLN1, MDK, METTL5, MICALL1,
MICALL2, MRPS16, MRPS30, MT1F, MT1G, MT1H, MT1M, MT1X, MTERF3, MX1, MXRA7, NCAM1, NCAN, NDRG2, NDUFA1, NDUFB8, NFKBIB, NID1, NKG7, NPAS2, NPTX2, NPY1R, NTS, NUDT1, NUP153,
OASL, OAT, OSBPL8, PAK1IP1, PAK2, PDE4B, PDGFRA, PDLIM4, PDZRN3, PEG3, PENK, PHF11, PHLDA1, PID1, PKP1, PLAAT4, PLAT, PLCB1, PLCB3, PLIN2, PLK1, PLK2, PLSCR4, PNKP, POLE2,
POLG2, POLR2F, PPP2R5E, PRDX3, PRKAR2B, PRKCA, PROM1, PRP4K, PRSS3, PSCA, PSD3, PTTG1, PWP1, QPCT, RAMP1, RASL11B, RBP1, REG1A, REG3A, REX1BD, RFNG, RGS4, RHCG, RHOBTB3, RPP40,
RPS27L, RPS4Y1, RSAD2, SDS, SELENOW, SERPINA5, SERPINB4, SERPINB6, SERPINB9, SLC25A5, SLC61A1, SLF2, SLIRP, SMAD3, SPINK1, SPON2, SPRR3, STAR, TAC1, TBC1D31, TBC1D4, TBCA, TBX3, TCF4, TFPI2,
TGIF1, TMEM14B, TNFAIP6, TRIB2, TRIM9, TSC22D2, TSPAN8, TUBB2A, TUBB2B, UAP1, UBE2A, UBE2J1, ULK2, UQCRB, UQCRQ, VGF, VPS28, VRK1, WLS, XPO7, XYLT1, ZNF185

Down-regulated or lower (246):
DTX4, DDIT3, S100A11, AGPAT2, KLF9, EPHX1, SELENOP, CSTA, NQO1, ENO2, CCDC88A, HIRA, CTSH, TIMP3, IGF2BP3, INAVA, ACP2, ZMYND8, STUB1, CES1, LMO4, PADI2, TBC1D2, HLA-DQB1, TPSAB1,
AK2, HEG1, MCTP2, CHP1, PRG2, MECOM, SLPI, MS4A6A, TSC22D1, C3AR1, FOXC1, ZNF395, MSRB2, FPR1, CHIT1, PELI1, TNNC1, MUC5B, OSBPL1A, SULT1A1, CUX1, SMYD3, NFKBIE, ARG1, PPL,
MNDA, TRIB1, SLC1A3, CRYAB, PRTN3, CDK6, CAMK2N1, SLC67A1, CDC42EP3, ABCC3, ALDH2, CKM, DNAJC3, ARHGEF12, CHI3L1, HLA-DQA1, PFKFB3, LTA4H, SLC1A1, BPI, TKT, NLRP2, PDIA3, BSG, PER1,
SCGB2A1, HOXB6, PCYOX1, RAB27A, TTN, SC5D, TPSB2, COL1A2, PLIN1, HSPA5, CCL20, TACC1, NRP1, NINJ1, NPRL2, TMOD3, LTF, CPM, BASP1, FBXO11, GLG1, C3, NFKB2, BIK, MYOT,
ACSL1, LRP5, KDELR3, CDC42, TNFRSF10B, NBPF10, F3, EREG, MB, CHEK1, TIMP2, TSPAN1, MS4A3, AUTS2, AOC1, AGR2, IFITM3, PEG10, MYL1, NDNF, FOLR1, FTO, CAMP, TSPAN4, SLC2A3,
SCNN1A, RIOK3, TMPRSS3, POLD4, TPCN1, HERPUD1, TNS3, ELANE, APOBEC3B, ERP29, CA12, TNNT1, WFDC2, RPS6KA2, AKR1C1, COL3A1, CTSG, ZBTB35, GPX3, MAP2K6, DLST, KRT7, VWF, LAMB3, NUPR1,
BEX3, DMXL2, OLR1, CACNA2D2, VTCN1, PNMA2, ATF3, ANXA3, FNBP1, PECR, IFRD1, VWA5A, MGP, SYNGR2, IPO13, MGLL, FGD6, BAD, AP1S1, LOX, APH1A, RGS3, SHMT2, COMP, RAD23A,
DNAJB9, AP2B1, MXRA5, RBP4, EIF4G1, FBN2, HP, SELL, ATF4, CADM1, PIP5K1A, FCGBP, EXPH5, NVL, TACSTD2, ETS1, ABCG1, MYH2, HACD1, CEACAM8, CD177, KYNU, AKR1C2, ZNF277, ZNF91,
VPS72, TCEA2, MYL2, SLC7A11, PKM, AKR1C3, FRY, TNIP1, DLD, SLC7A7, TMEM259, KLF5, CASP3, MET, GADD45B, DDIT4, KLF13, SLC27A2, CALM3, TALDO1, G6PD, NAMPT, SGCE, SLC12A8, CFD,
RAD23B, NDRG1, INSIG1, CD14, LTBP1, IFITM2, CTDSPL, KIT, U2AF1, HNRNPA0, MKNK2, PIP, RFTN1, GPRC5A, CTSZ, CALML4, ABCC6, PSAT1, CLEC7A, YME1L1, MYO5C
